Set: A549 BOSUTINIB 100NM 24H
Species: Homo sapiens
Database: Enrichr library Sciplex Drug Perturbation Signatures 2025
Set type: genes differentially expressed after treatment with a drug or compound
Resource: https://jaspar.elixir.no/

Up-regulated or higher (499):
AAK1, ABCB8, ABCC1, ABL1, ABLIM1, ACACA, ACLY, ACTG1, ADAM23, ADAM9, ADAR, ADGRG6, ADNP, AFG2A, AGR2, AHNAK2, AKAP12, AKR1B10, AKR1C3, ALCAM, ALDH1A1, ALDH3A1, ANKRD28, ANXA1, AP1G1,
AP2S1, APLP2, APPBP2, APRT, ARHGAP11B, ARHGAP42, ARID1B, ARID2, ARL6IP1, ARMH3, ASH1L, ASPH, ASPM, ATAD2, ATL2, ATL3, ATP1B1, ATP5F1B, ATXN10, ATXN7L1, B4GALT5, BBX, BCAR3, BCAS1, BCOR,
BLTP1, BMPR1A, BNC2, BRCA1, BRD7, BRI3BP, BRMS1L, BSG, BTRC, BUB1B, CAMKMT, CAMLG, CARMIL1, CCDC14, CCDC40, CCDC85C, CCDC88A, CCT3, CD81, CDK5RAP2, CDK6, CDK8, CELSR1, CENPA, CENPE,
CENPI, CENPK, CENPP, CEP112, CEP350, CFH, CHCHD3, CHD3, CHD4, CHN1, CHURC1-FNTB, CIAO1, CIP2A, CLEC16A, CLIP1, CLPX, CMIP, CNOT4, COBL, COL5A2, COX10, COX4I1, CPLX2, CPSF6, CRADD,
CRIM1, CST3, CTNNA1, CTSD, DCLK2, DCTN1, DDOST, DENND5A, DENR, DEPDC1B, DERL2, DHCR24, DHDDS, DHRS7B, DHX29, DIAPH1, DIAPH3, DIP2A, DMWD, DMXL2, DNAJC5, DOCK5, DOCK9, DPP8, DPP9,
DPY19L1, DPYD, DRC8, DST, DSTN, DTD1, DTL, DTNB, EEF1D, EIF2AK2, EIF3E, EIF4B, EIF4G1, EIF4G2, ELMOD3, EMSY, ENAH, ENO1, ENTPD5, EP400, EPDR1, EPS15L1, ESF1, ESRRA, ESYT2,
FADS2, FANCA, FANCL, FAR1, FARSB, FBXO31, FBXO46, FBXW2, FDPS, FGD4, FGFR4, FKBP8, FLNA, FLOT2, FOCAD, FOXRED2, FRYL, FTL, FTO, FYCO1, G3BP1, GALNT15, GAPDH, GATAD2B, GCLC,
GCN1, GDI2, GID4, GINS1, GLIS3, GNPDA1, GNPTAB, GOLGA3, GPRIN3, GPX2, GSK3B, GTF2E2, GTF3C1, GTF3C2, GTSE1, GULP1, H2AZ2, HACD3, HDAC1, HELLS, HINT1, HNF1A, HNRNPUL1, HSP90AA1, HUWE1,
IGF1R, IKBKB, IL18, INTS7, ITFG1, JPT1, KANSL1L, KDELR1, KDELR2, KIAA0930, KIF14, KIF1B, KIF2A, KPNA1, KPNA3, KPNB1, KRT18, KRT19, KRT7, KRT8, KRT81, LAMA5, LAMB1, LARGE1, LARS2,
LASP1, LGR4, LITAF, LMAN2, LMBR1, LONP2, LRP11, LRPPRC, LRRFIP1, MACF1, MACROH2A1, MAGI3, MAML3, MAP1B, MAP4, MAP4K4, MAP7, MAP7D1, MARK2, MAVS, MB21D2, MBOAT7, MBTPS1, MCM4, MEAK7,
MELK, METTL15, METTL16, MFHAS1, MGST1, MIA2, MKI67, MLLT6, MLPH, MPDU1, MPHOSPH9, MRPL13, MRPL30, MRPS5, MSRB3, MTMR2, MTPN, MUSK, MYCBP2, MYO5C, MZT2B, NAA40, NACA, NAE1, NBEAL1,
NCALD, NCAPD2, NCOR1, NEBL, NEDD9, NEIL3, NETO2, NFIB, NHERF1, NIPBL, NOL11, NOP56, NOP58, NOTCH3, NPAS2, NPPC, NRCAM, NSD3, NUP133, NUP155, NUP62, OSBPL10, PA2G4, PACSIN2, PAICS,
PANK2, PATJ, PCDH9, PCDHB11, PCM1, PCNX2, PDCD6IP, PDE10A, PDE3A, PDE4B, PDE4D, PDGFD, PDS5B, PFN1, PGRMC1, PHF12, PHGDH, PHKB, PIBF1, PILRB, PKM, PLCL2, PLD5, PM20D1, POGZ,
POLK, POLR2L, POTEF, POU2F1, PPA1, PPARA, PPIB, PPP2R2C, PPP5C, PPP6R3, PRDX1, PRELID2, PRIM2, PRKAR2A, PRKDC, PROCR, PRPF40A, PSMA7, PSMB7, PSMD11, PSMD2, PSME3IP1, PTBP1, PTMA, PTP4A1,
PTPN11, PTPRJ, PTPRS, PUM2, PXMP2, PYGO1, R3HDM1, RAB10, RAB2A, RAB33B, RAB5B, RALY, RAPGEF1, RARB, RARRES1, RBL1, RBM15, RBPJ, RDX, RFC2, RNF220, RNFT2, ROCK2, RPL37A, RPL5,
RPLP1, RPN2, RPS12, RPS15, RPS15A, RPS18, RPS2, RPS20, RPS5, RPS6, RPS7, RSRC1, RTN3, SDC1, SEC14L1, SEC63, SELENOI, SENP1, SERBP1, SFXN4, SFXN5, SGTB, SHLD2, SIK3, SLC15A4,
SLC22A23, SLC25A12, SLC38A12, SLC39A9, SLC45A4, SLC67A1, SLC7A5, SLIRP, SLMAP, SMARCA5, SMARCB1, SMC6, SMCHD1, SMIM44, SNRPB, SNX6, SNX8, SOAT1, SPATS2L, SPTAN1, SPTLC1, SRGAP1, SRRM2, SSR3, SSRP1,
STAU1, STAU2, STIL, STIM1, STK38, STT3A, STX5, STXBP1, SYPL1, TACC1, TAF3, TBCA, TCF7L1, TFCP2, TFRC, TGFBRAP1, TIGAR, TK1, TKT, TLK1, TMEM65, TMPO, TMPRSS4, TMSB10, TOP2A,
TPX2, TRAPPC1, TRIP12, TSEN2, TTC1, TTC7A, TUFM, TXNRD1, U2SURP, UBAC2, UBE2M, UBE2S, UBE2Z, UBE3A, UBR5, UCHL1, UGDH, UGGT1, UGGT2, UQCRC1, USP33, USP54, USP9X, VAC14, VARS1,
VCAN, VCL, VCP, VDAC1, VKORC1L1, WAC, WDFY3, WDR73, WWC1, XPO1, XRCC2, XRCC5, YME1L1, YWHAE, YY1, ZC2HC1A, ZFR, ZNF106, ZNF207, ZNF277, ZNF367, ZNF43, ZNF518A, ZNF638

Down-regulated or lower (500):
IGFBP4, JUP, UBC, SLC22A3, NOSTRIN, ABCC4, AKAP9, KANK1, ZSWIM6, SBF2, NSD2, NAA25, ARHGEF3, GPR135, IQGAP2, HNRNPL, ATXN1, SDCCAG8, EP300, SAE1, IRS2, GNG12, FAM107B, NPLOC4, CD151,
ZBTB35, CDH17, PRRC2C, SMURF2, RPL35, YARS1, RPAP2, BAIAP2L1, PCED1B, NUP160, PICALM, IDE, PTPN14, CYP24A1, KIF13B, WDFY2, PTBP3, PPP2R5A, MCTP1, PPP1CB, PPARG, PDE7A, HERC4, PON2, AP1S3,
SETBP1, CMTM4, ACTN1, YIPF4, MORF4L1, EDN1, XIAP, ZNF609, NCOA2, FLNB, JMJD1C, SLC35F3, CTBP2, IGFBP3, FAF1, GNB5, KANSL1, SEMA3C, PIGL, UGCG, BCL2L1, RPL13A, PLCB4, AARS1, SFPQ,
HDAC8, NUCB1, WWOX, RTN4, LRBA, ARMC7, NAV3, ABCC3, RAB27B, RPLP0, SPPL3, EMC10, DNAJC22, SLC35G2, SCMH1, FN1, SHROOM3, PDXDC1, RPS19, ENOSF1, FNDC3B, PTGR1, PITPNA, MAP3K20, NRG1,
PLCB1, HIF1A, CAMK2D, AP2A2, MON2, GRB14, PHB2, CAMSAP2, ADAMTS10, CYB5B, EGFR, TFDP2, SPIDR, RPL21, PALLD, ABL2, METAP2, CDK12, PECR, ITM2C, STARD7, EVI5, MSI2, NEO1, EPB41L1,
CNTNAP3B, ZBTB20, RBM6, VPS54, TRAK1, E2F3, SCFD1, SIK2, ZMYM2, VPS8, GALNT10, ATP2C1, TXNL1, UBE2R2, TXN2, MEGF8, UBA52, MTUS1, ETF1, MMAB, LPP, BIRC6, DCBLD2, TAOK3, DNMBP,
ARIH2, RAB5A, AKT3, NINL, RBM33, ITGB5, TANC2, DARS1, DNAJB14, STAT3, CCAR1, DENND4A, CNOT6, OCIAD1, CDK4, COMMD1, RALGAPA1, CSTPP1, ETFA, IGF2BP3, BCAS3, TMEM120B, BOD1L1, PDE8A, ARID4A,
EGR1, ZNRF1, PPM1B, AGFG1, PPP2R5C, PACS1, LARP4, CALU, GPRC5A, OPHN1, BCL11B, FOXN2, ERC2, CALR, CALD1, ZNF652, SLC30A5, RNF19A, CAPN1, EXT1, GPC6, PABPC1, PLA2G4A, DNAH14, ATXN3,
LIPH, LRP10, FCGBP, ZNF704, SLC4A7, EPN2, EML4, NDUFS1, SUMF1, USP34, PHLPP1, ABCC2, RPS11, BRIP1, TMEM41B, ST3GAL3, ANK3, EYA3, ERBIN, HS2ST1, MGLL, RIC1, PAWR, CARNMT1, SQSTM1,
RERE, PLS3, BRWD3, BMPR1B, RLF, ATP8B1, TBC1D23, CUX1, STAMBP, RPS8, TRIO, LRMDA, AKAP8L, COP1, CHST11, GGA2, TM4SF1, USP32, ANXA11, TBL1X, ANO5, CSGALNACT1, ARFGEF1, GRAMD1A, COPA,
CNTN1, TMEM131, KLF6, EIF4G3, TNRC18, TCF7L2, CCDC91, ELOF1, PPP4R1, THSD4, SLC35D2, TMEM117, WDR72, SLC1A5, DNAJC11, ITSN2, UBAP2, HNRNPF, CA12, RAB3GAP2, PTPRM, CREB3L2, RAP1B, PIK3C2A, ZNF644,
EHBP1, AP3B1, FHIT, PHF21A, LURAP1L, TALDO1, SUCLG2, PARD3, MAP4K5, ERRFI1, DDIT4, NECTIN2, HMBOX1, ITCH, RPS3, TTC17, SMOX, COQ10B, MAST2, ZKSCAN1, HOXB3, THOC2, KLHL22, NPC1, HMGCS1,
PPP3CA, TATDN1, SSR1, LTBR, LUC7L3, CLTC, NDRG3, PPP1R9A, PDIA5, SFMBT2, WDR20, SLC23A1, COL4A5, ARHGEF28, CMSS1, TMEM245, SLC16A4, SH3PXD2B, STK24, ST6GAL2, SYT1, UTRN, TAOK1, ARHGAP26, ETNK1,
MAP4K3, FSTL4, TANK, CBFB, MAGI2, TNFRSF10B, SIPA1L3, TSPAN14, GALK2, GSPT1, COA1, KMT2E, MDN1, CEP170, CCDC57, PLEKHM1, RPN1, DIAPH2, LDHB, ZFAND6, ARHGAP5, MEGF9, HNRNPU, FBXO34, S100A4,
MICU1, GDF15, CNNM2, EPHX1, TRA2B, RIOK3, FAT1, SEC11A, CD46, KLF5, SEL1L, FOSL1, MSH3, NF1, NDUFS8, TOP1, SLTM, ZNRF3, ECE1, AFF4, NFE2L2, LPGAT1, RPL27A, GMDS, ZFP36L1,
CYSTM1, MGA, BRD4, ESCO1, ZSWIM5, UBE2D2, SLC7A11, MTA3, AKAP1, TCF12, PPP1R12B, GPCPD1, WDSUB1, TPM4, PAPPA, CLSTN1, FAM222B, TC2N, INTS8, CACNA1D, PHF3, LIMD1, RSL24D1, SYNE1, MYO1D,
THSD7A, TMEM87A, ARL4C, PDZD8, KDM6A, SLC12A2, RALGPS2, TFPI, CSNK2A2, EFTUD2, EFNA5, HEATR5B, ATP2B1, C1RL, AKAP13, COG5, SUPT6H, HGD, SHPRH, AKR1C2, AUTS2, PRKD3, RHPN2, ZMAT4, RNF145,
EXOC2, ELMO1, TACC2, NFAT5, VPS13B, FUT8, ANKRD27, PLEKHA7, PCSK6, SESTD1, NR4A1, PRKCSH, CPNE4, WNT7B, DHRS3, SHLD1, AP2B1, SERINC5, RAB11FIP3, FAM120B, TNS3, NR4A2, SLC30A7, RAB1A, COL4A3,
FCHSD2, PRKCA, AHCYL1, OGDH, SEZ6L2, RORA, MTDH, PRKCE, TBC1D8, DUSP4, ARPC2, NBEA, CHD1L, DDB2, RPL32, RMND5B, PIK3CB, ASCC3, SMAD3, MYO1E, SENP6, ARHGAP18, EIF2AK1, P4HB, PUM1,
AKR1C1, CAPN7, RPLP2, SPTBN1, POM121C, SH3PXD2A, PIGF, MYO9A, YWHAQ, GABRB3, ANTXR1, EIF3A, TNRC6B, TM9SF2, AMBRA1, SOS1, SLC25A43, INTS1, CACNA2D1, TBCD, PLEKHH2, PTPN12, CNKSR3, DNM2, WDR43
